# CPC006 HA1E 24H-dc-45-a2-11.1

Organism: Homo sapiens
Source: Enrichr library LINCS L1000 Chem Pert
Set type: genes differentially expressed after treatment with a drug or compound
Resource: https://clue.io/

Up-regulated or higher (32):
TANC2 GABBR2 CD68 PSMC6 APOBEC3A CEP97 APOE DUSP3 PLPBP CCDC81 CHRD FBXL6 LOC440792 CYSLTR2 RPA3 STK39 ARL2BP ASGR1 B4GALT1 NFKBIA AKT3 TALDO1 APOBEC3B DUSP1 CRYGA
CCHCR1 FAM120A BGN LOC440434 LPAR2 LOC220594 CYP1A2

Down-regulated or lower (48):
XBP1, ESR1, IRF5, LMX1B, NR2E3, ATP4B, ZNF10, RPAP1, PDE4DIP, METTL4, IL22RA1, ICAM1, JUN, KNOP1, TSKU, LRPAP1, FAM153A, INSL3, RABEPK, CCL8, KSR1, BMAL1, CCL11, SMNDC1, HSP90AA1,
NOC2L, FAM149B1, NOP14-AS1, DPY19L2P2, G3BP1, ATP6V0E1, CIAPIN1, EXOSC4, DNPH1, PPWD1, CCDC92, ABCD2, CEP135, NOTCH1, ATP2B3, NPY, TOX4, ARHGAP25, GAPDH, CCR1, KRTAP9-9, SH3BP5, KCNJ16
